# GSE139948 3 V 1 METFORMIN MOUSE

Organism: Mus musculus
Source: Enrichr library RummaGEO DrugPerturbations 2025
Set type: genes differentially expressed after treatment with a drug or compound
Resource: https://rummageo.com/

Up-regulated or higher (465):
Trnp1, Tmc7, Fgd2, Crebzf, Eml2, Gab2, Cpa2, Fcgrt, Usp14, Ptpn21, Cyp27a1, Clec4e, Tspan31, Erlec1, Lrrc7, Dnmbp, Il1b, S100a8, Reep1, Ca13, Cntln, Mefv, Wdr31, Kcnip3, Nln,
Iars1, Trip12, Fuom, Gimap8, Vcan, Bard1, Ube3a, Scimp, Ube2v2, Cavin2, Cacna1d, Kcnab3, Dhrs1, Lmo2, Itgax, Cd14, Eepd1, FCGR1A, Atrx, Fcer1a, Tial1, Dapk2, Cebpg, Zfp638, Cpsf6,
Cyp17a1, Junb, Zfp207, Bcar3, Hltf, Pclaf, Ankrd28, Egr3, Ube2l6, Rnase4, Synpo, Fam111a, Gga3, Il1r2, C1qa, Tbx21, Zdhhc2, Ublcp1, Mef2c, Bub1, Fos, Far1, Parpbp, Cobll1, Csrp3,
Adrb2, Cyfip1, Prmt2, Cpne1, Pltp, Ermap, Prss57, Tmod2, Atg4a, Dmpk, Ncaph, Gmnn, Evc, Bub1b, Gga2, Cx3cr1, Map3k7, Cma1, Jun, Ctso, Pon3, Slc6a16, Slc35a2, Socs3, Pola1,
Hebp1, Ca1, Lrrtm4, Eif5a2, Mosmo, Zc3h12a, Eaf2, Serpinf1, Cxcr4, Cenpm, Sord, Kif2c, Fbxw8, Epx, Gnaq, Mlkl, Itgb1, Hnrnpa2b1, Hsd17b13, Man1a, Slc4a1, Nfe2, Smc2, Pgd, Mospd2,
Akap9, Sult6b1, Hmgcs2, Ccnjl, Atp6v1g3, Abhd5, Zc3h12c, Cyb561a3, Kif20a, Mkks, Fubp1, Lrtm2, Gcnt1, S1pr5, Cxcr5, Ypel4, Sorcs3, Cdc42bpa, Il15ra, Brwd3, Ubfd1, Lnx1, Tmem74, Nemp1, Bet1,
Pds5b, Cbx5, Acod1, Kif15, Mgst1, Ncr1, Cd36, Mtnr1b, Rsph1, Lyl1, Itgam, Tbck, Myo1e, Ace, Tfec, Impa1, Hnrnpa3, Rad51c, Tnfsf13, Katnal1, Plek, Pum2, Sod3, Btg2, Cx3cl1,
Ccr6, Immp2l, Stat1, Zfp768, Pstpip2, Acadsb, Podxl, Zfp41, Zdhhc15, Ms4a4a, Adk, Slc38a5, Bid, Cep290, Usp18, Anxa1, F13a1, Rhob, Fam20b, Cntnap2, Slc15a4, Fcrla, Aurkb, Zmynd12, Stk39,
Sil1, Gpr22, Cd5l, Anxa9, Ltbr, Depdc1a, Vpreb3, Hsd3b7, Cebpa, Arl16, Clec5a, Fam199x, Taco1, Rab44, Tlcd4, Ltf, Alg3, Edaradd, Fam185a, Cd200r1, Lhfpl2, Samd3, Atf6b, Stx16, Dmxl1,
Spopl, Bicd1, Prf1, Atf3, Asah1, Tgfbr1, Serping1, Wwc2, Pla2g7, Sphk1, Olfm1, Ctsf, Mctp1, Gatm, Tifab, Brcc3, Tifa, Klhl10, Rbm12b1, Il6, Cpne3, Plin3, Dgkh, Rnf157, Ube4a,
Procr, Spire1, Mthfd2, Dhdh, Pkp2, Prdm10, Slc38a7, Acer3, Hspd1, Lactb2, Rufy4, Pask, Mapk1, ZNF248, Cd300lg, Banp, Nemp2, Wdfy3, Ptgs2, Cbfa2t3, Lrp2bp, Kyat3, Kctd1, Rock2, Slc10a1,
Pde8b, Pard3, Adamts14, Myoz3, Dna2, Arhgef10l, Pkd1l1, Stxbp1, Iqgap3, Gpr21, Strn, Rfx5, Trim10, Rock1, Alg8, Slc7a7, Gnpnat1, Dock7, Tspoap1, Ankrd22, Bop1, Sema7a, Cpa6, Tpr, Pls1,
Fndc3b, Mansc1, Sdc4, Steap3, Mybl2, St3gal5, Psmd1, Ca2, Pld1, Pbx1, Rhoq, Pum3, Plcd1, Adam8, Thbd, Cd300lf, Col5a1, Ngfr, Sh3bgrl, Mtus1, Fasl, Nr4a1, Awat2, Ttc9c, Rgs1,
Clu, Lrrc63, Hspa13, RHCE, Srms, F2rl2, Rlig1, Pianp, Lif, Lifr, Fhl1, Mogs, Egr2, Grn, Plk2, Il13ra1, Tpx2, Slc38a9, Ogfrl1, S100a9, Cdc45, Fads2, Hpgd, Vma21, Aicda, Trmt1l,
Sirpa, Nfkbid, Dlat, Rusf1, Adcy10, Klk10, Abca9, Scpep1, Aldh16a1, Nek4, Hmcn2, Nrcam, Rasal2, Ggct, APOBEC3H, Gimap4, Pax5, Prr18, Gzmk, Nusap1, Nxpe2, Timcc, KIAA0825, Evi2a, Sned1,
Avpr2, Pygo1, Tyw2, Myo5a, Tmem129, Tasl, Aldh2, Ccdc88a, Dok3, Trappc13, Hhex, Nudcd1, Klrk1, Hk3, Rab3il1, Tmem79, Ccng1, Clstn3, Ccdc50, Zfp36, St8sia4, Ehbp1, Pip4p2, Stom, Hesx1,
Ppp1r15a, Zfyve16, Dach1, Baz1a, Glt8d1, Nucks1, Klf1, P2ry6, Fam217b, Dusp1, Pcdh7, Nkap, Rbm26, Ccna2, Cfap73, Fes, Gca, Kcnk12, Snx30, Kdelr3, Siae, Prpf18, Trem1, Tmem229b, Alox5,
Il12b, Bmerb1, Irf4, Irak4, Chordc1, Col4a3, Rnf13, Stip1, Mtfp1, Cebpd, Lhx4, Pm20d2, Bcl11a, Rab39a, Rassf4, Nt5dc2, Angptl1, Slc7a8, Zfp239, Shisa3, Scly, Ptger3, Spns3, Ccnb1, Mecp2,
Cybb, Aldh7a1, Cdr2l, Myc, Bnip2, Arhgef37, Mettl3, Kif1c, B3galt6, Trim3, Fcna, B3gnt3, Stap1, Hsd17b1

Study: GSE139948
